Gene set: RUNX1 KO MOUSE GSE34292 CREEDSID GENE 2397
Species: Mus musculus
Database: Enrichr library TF Perturbations Followed by Expression
Study: GSE34292
Set type: genes differentially expressed after knockdown, knockout, mutation or overexpression of the named gene
Resource: http://www.ncbi.nlm.nih.gov/geo/

Up-regulated or higher (282):
Grp Abhd17c Abra Acot9 Actc1 Actl7b Actr3 Adgrf1 Adgrf5 Afap1l2 Ajap1 Akr1d1 Aldh1a2 Amfr Ang Angptl1 Angptl7 Ankrd10 Ankrd53 Ano1 Antxr1 Anxa1 Anxa13 Apobec1 Apobec4
Apod Aqp4 Aqp8 Areg Arhgap6 Arl11 Art3 Asb2 Aspn Atp2b2 Bhmt2 Bmp8b C1qtnf2 C1qtnf7 Calcb Cald1 Calhm5 Capg Capn2 Capn9 Casp12 Casp4 Casq2 Cavin2 Ccdc71l
Ccl8 Ccn2 Ccng2 Cd200 Cd8b1 Cdc42ep3 Chac1 Chp2 Chrdl2 Chst13 Cilp Clca2 CLCA3P Clec3b Clmp Clps Cnn1 Col5a2 Colec10 Cpe Crabp2 Cripto Crisp3 Csrp1 Ctnnd2
Ctse Ctsk Cxcl14 Cyp26b1 Ddr2 Dhrs9 Dkk2 Dner Duoxa2 Dusp6 E2f2 Eeig2 Egln3 Egr1 Emp1 Errfi1 Evi2a F2r Fbln1 Fbln2 Fcgbp Fermt2 Fgf7 Fhl1 Fibin
Filip1l Fkbp7 Foxf2 Frmd3 Frzb Fstl1 Fxyd6 Gadd45g Galnt16 Gbp2 Gem Glipr1 Gml Gpatch1 Gpr141 Gprc5a Grem1 Grpr Gsdmc Gypc Hif1a Hoxa10 Hoxa11 Hoxa13 Hoxb13
Hs3st1 Hsd11b1 Hsp90aa1 Hspa5 Hspb1 Id4 Igfbp2 Il17d Il1rl1 Insl5 Isg15 Isl2 Itln1 Itm2a Jchain Kcne4 Kcng4 Kcns3 Kctd1 Kdm1b Klf6 Krt17 Krtap21-1 Ldlrad4 Lox
Lrrc3 Lum Ly6d Lypd2 Man1c1 Mfap4 Mical1 Mmp3 Mmrn2 Mptx1 Mrc1 Mst1 Mustn1 Myh11 Myl9 Myo18b Nalf1 Necab1 Nid1 Nmu Noct Nt5e Nxpe4 Ogn Oma1
Pamr1 Pcdh20 Pdia4 Pdzrn3 Phlda1 Pid1 Pkia Pla1a Pla2g4c Pla2g5 Plcd3 Pln Pnck Pnliprp1 Pnliprp2 Pou2af1 Ppic Ppm1j Prcc Prdm6 Prkacb Prr5l Prss23 Ptn Pmp22
Pym1 Qpct Rab23 Rab32 Rad54b Rbpms2 Retnlb Rexo2 Rgs1 Rgs5 Rhoj Rnf148 Rnf183 Rprm Saa1 Saa2 Scin Scx Sdf2l1 Sel1l3 Sgca Slc16a1 Slc16a3 Slc1a1 Slc25a4
Slc27a6 Slc43a3 Slit1 Slitrk6 Smarcc2 Smim18 Sntg2 Spats2l Spink4 Spon2 Spta1 Srd5a2 Srgn Sspn St3gal1 St3gal4 St3gal6 Stk25 Stra6 Stxbp1 Sulf2 Sycn Synm Synpo2 Tagln
Tcf7l1 Tent5c Tg Tgfb3 Thbs2 Thbs4 Timm10b Timp3 Tm4sf1 Tnfrsf17 Tnip3 Tomm70a Tpm1 Tpm2 Trib2 Trim15 Trim55 Trnp1 Trpv3 Trpv6 Tspan2 Ttll7 Tubgcp4 Usp18 Vps51
Vtn Vwa5b1 Wee2 Yipf5 Zcchc24 Zeb1 Zfyve28

Down-regulated or lower (169):
Abcg5, Acad10, Ace2, Acot1, Acot13, Acot2, Acot6, Acsf2, Adamts4, Adck5, Adi1, Adipoq, AHSA2P, Alas2, Aldh1a1, Ambp, Amn, Amy1, Angptl4, Antkmt, Apoc1, Aqp1, Arg2, Armc12, Asb4,
Atp7b, Banp, Cpb2, Ccnj, Cd300lf, Cd7, Cd96, Cfap57, Cfd, Chga, Cidec, Cldn2, Cndp2, Cntnap3, Creb3l3, Cubn, Cyp1a1, Cyp2e1, Cyp4b1, Cit, Edn2, Eme1, Enpep, Exoc3l4, Fabp1,
Fabp4, FAM183BP, Fam43a, Fbp1, Fmo5, Fscn3, Fxyd3, Gabrd, Gata4, Gdpd2, Glb1l2, Gpd1, Grin2d, Gsta3, Gstp1, H2ax, Hadh, Hck, Hkdc1, Homer3, Hoxb5, Hoxb6, Hoxb7, Hoxc4, Hp,
Ido1, Limd2, Lmtk3, Lpl, Lrfn4, Lrrc71, Map3k15, Med4, Mfng, Mid1, Mnx1, Mrap, Ms4a5, MT2A, Nat8l, Ndufs1, Nek5, Neu1, Nkx2-2, Nme1, Nodal, Nr2e3, Nrg4, Ntrk2, Nts,
Osr2, P2rx2, Paqr5, Pax4, Pced1b, Pcsk4, Pdgfb, Pdzd9, Per3, Ggt1, Phospho1, Pif1, Plin1, Ccn3, Pon1, Pp2d1, Prap1, Prh1, Prxl2b, Reg3a, Reg3g, Retn, Rorc, Rph3al, Rpusd4,
S100g, Serpinf2, Sft2d1, SIGLEC5, Sla2, Slc10a2, Slc16a9, Slc22a4, Slc2a5, Slc2a6, Slc30a10, Slc35e3, Slc46a3, Slc51a, Slc5a2, Slc5a8, Slc6a4, Slc7a10, Slc7a9, Smim5, Smoc1, Sod1, Sowaha, Spint2, Srrm2,
Syt6, Tbc1d16, Tff2, Tgm4, Thrsp, Tmbim4, Tmem213, Tmem35a, Trarg1, Ubtf, Ugt1a1, Unc93a, Unkl, Uroc1, Vnn1, Whrn, Wipf3, Xylt1, Zswim7
